Gene set: CKM
Species: Homo sapiens
Database: Harmonizome dataset LINCS L1000 CMAP CRISPR Knockout Consensus Signatures
Description: creatine kinase, muscle. The protein encoded by this gene is a cytoplasmic enzyme involved in energy homeostasis and is an important serum marker for myocardial infarction. The encoded protein reversibly catalyzes the transfer of phosphate between ATP and various phosphogens such as creatine phosphate. It acts as a homodimer in striated muscle as well as in other tissues, and as a heterodimer with a similar brain isozyme in heart. The encoded protein is a member of the ATP:guanido phosphotransferase protein family. [provided by RefSeq, Jul 2008] (NCBI Entrez Gene Database, 1158)
Link: https://ncbi.nlm.nih.gov/gene/1158
Set type: gene perturbation
Association: gene-gene associations by differential expression of gene A following perturbation of gene B
Measurement: gene expression by L1000 assay

Increased expression (249):
TXNDC9, TM4SF1, CYP4B1, GNAS, CFB, S100A2, SLPI, UCHL1, STK10, INHBA, AKAP12, POLR2D, HMOX1, MGP, HSPA1A, HERC5, KRT14, FXYD5, NNMT, ASPN, IL13RA2, GAREM1, TMEM45A, CLEC2B, CDH2,
AKAP8, RRAGD, LY96, LYPD1, KLF2, DHRS2, FABP4, PDZD2, CASP4, MMP7, IFI44, MSLN, HOXC10, SP110, RBMS1, PCCB, PLAAT1, PCOLCE2, PROM1, RGS5, TGM2, GATM, EIF5B, TNFAIP3, ACSL1,
CHI3L1, MELK, SLC19A2, SORL1, FGG, ATP5F1E, MTF2, CDH6, SC5D, LOC283683, SCRG1, RABEP2, TRIM29, STK26, ORMDL2, CHRDL1, LPIN1, EMP2, PFDN4, CXCL8, MS4A4A, LAMC2, DDRGK1, BST2, CUX1,
OAS1, HOXC6, PDGFC, ABHD3, LRRFIP1, PELO, CD163, CLDN1, ISG20, MEOX2, SPINK1, AKR1C2, MRPS30, IFI44L, PLAAT3, ELK3, NIBAN1, MSRB1, BCAP31, ELMO1, FZD6, NDE1, SPRY1, SMAD7, PLK2,
CPB1, MAN1A1, ELN, RNF6, DRAP1, ADGRG2, MCOLN1, BGN, BRD2, SNX10, LACTB2, IFI16, MLLT11, TCF4, RPA3, C1QB, COL9A3, MGLL, DCN, DYNLL1, RAB29, TSPYL5, SEC61G, SPP1, RAPGEF5,
UGT2B28, RPL26L1, BRD4, DEPP1, SQLE, LAMP5, PAN2, CYB5A, CSGALNACT1, NPC1, CHST12, RGS4, LYRM1, MS4A6A, ASNS, LCP1, PCDH17, CTSL, IFIT3, ITGBL1, MT1M, GPX7, RPS27L, ADIRF, S100A8,
CCN3, CXCR4, RIT1, CAVIN3, SCAND1, NOSIP, GADD45B, AGT, MPPED2, NPC2, RARA, UNC50, HSPB8, FASTKD5, ITCH, IFI35, CXCL2, LEF1, ATP6V0E1, ICAM2, GLRX2, VLDLR, PDE10A, GPX3, MFAP5,
BBIP1, EFNA1, ARHGEF3, BHMT2, CYFIP2, HOMER1, GNA11, SH3BGRL3, FKBP11, VPS4B, THBS4, OAS2, SKIC2, PMAIP1, CNPY2, UXS1, XYLT1, CDH5, TNFRSF1A, ABCB1, C1R, BANP, KRT7, IFIT1, P4HA2,
LAMP1, MECOM, QKI, SFTPD, FLRT3, TCTA, QPRT, TMEM204, SUPV3L1, MYC, SOD3, CCNH, EGFL6, PHF20L1, TSPO, MAGEA3, ATP6V0B, ALAS1, ADGRF5, IFIT2, ETV5, RHOB, GGH, KLHL21, IFNAR2,
COX7B, CDC42EP3, PLXND1, UQCRQ, SPRY4, SNCG, DACH1, ATP6AP1, C1S, TXNRD1, CCL2, CHIC2, LSM5, SYNE1, KLF7, CIAPIN1, ATF3, PLSCR3, PARP12, SGCB, LIMS1, SLIT2, VSIG4, MRPL33

Decreased expression (250):
CDH1, TFF1, FCGBP, CDC20, CHKB, TUBB2A, LEFTY1, MYBPC1, BASP1, EREG, SLC26A3, TFF3, RTN2, MMP12, IGFBP5, HSD11B2, IVNS1ABP, RAB25, CCNB1, BPHL, FZD5, ENPP2, CA2, COL6A3, OPHN1,
OLFM4, ACTG2, MLPH, HMGB2, VEGFA, MARCKS, NLRP2, COL4A5, ADAM28, SELENBP1, PIGR, AOC1, WNT5A, COG7, PADI2, UGT2B17, LGALS4, TNNT1, F2RL1, CLCA1, TOMM20, EEF1A2, TOX3, CAMK2N1, GJA1,
CLCA4, THBS1, ARMCX2, ADAMDEC1, COLEC12, MUC2, LTBP1, WEE1, PCNA, CDH17, TXNIP, PBX1, NVL, DLK1, KLF4, MS4A12, MAP7, WFDC1, CLDN7, PALLD, PHLDA2, SELENOP, BAMBI, CALD1, CTNNB1,
COL15A1, DSP, EIF4B, GRB7, RFNG, CDCA4, PER2, TMC5, NEBL, GSE1, NQO2, GREB1, TRMT5, CELSR1, EPCAM, SLC25A46, TPD52, ADORA2B, ABCG2, HTRA1, EHF, AGR2, NPIPB3, HNMT, ADH1C,
CA4, SCD5, XPO7, CTBP2, FOXF1, MUC5B, PRKAR2B, PDZRN3, CEACAM5, PPBP, RPS4Y1, SERPINB9, CHST15, SI, RAB11FIP1, SATB2, ZG16, ACTA1, GPR37, CLDN8, MYL1, SHTN1, EFHD1, HEPH, SLC16A1,
ZNF395, TTN, MB, CD40, PSAP, PLA2G7, AKR7A3, COL4A6, POPDC3, CREB3L1, EPHB2, CXCL13, UBE2G2, CLCN3, CCT8, NOX1, PLCB4, CLC, PPP3CB, TMPRSS2, CXCL9, PLS1, GALC, ACKR4, ANPEP,
MYO1D, KCNN4, MPHOSPH8, CPS1, LGALS2, SET, HNRNPH3, PCCA, EZH2, S100A14, COL1A2, EFEMP1, SRSF1, HMGN2, GTF2H3, C14orf132, RCBTB2, MS4A1, CLEC5A, SLC7A5, NXPE4, LIN28A, NAV2, WSB1, TTC3,
ADM, GUCY2C, LIG1, ACKR3, CPE, MMP9, RAI14, SIRT3, RHOA, ENO2, GDF3, SH3BGRL, TAL1, ATF5, CD83, SPINT2, FABP1, SLC25A13, RMND1, ID3, ATP6V1A, SUMO3, CEACAM7, CXCL3, MYBL1,
YWHAZ, LLGL2, VIL1, FKBP4, ESRP1, GMDS, AKT1, CYB561, OSR2, SRC, RGS10, PYGB, INSM1, DHRS11, NID2, IPO5, CBX1, IPO7, IMPDH2, BANK1, TPX2, MEP1A, PKP3, SUCLG2, EHBP1,
PRG2, TP53, GALNT7, CLDN3, ATP2A2, NFE2L3, IGFBP2, MYH2, CD177, CKM, TCTN2, TCEA1, CELSR2, ADAMTS5, RNH1, IRS1, RBM8A, RAPGEFL1, ALDH2, ANKMY2, SLC25A6, GNA13, RPL14, H1-0, MUC4
